GSE226249 2 V 7 PIRFENIDONE HUMAN
Homo sapiens, Enrichr library RummaGEO DrugPerturbations 2025

Study: GSE226249
Set type: genes differentially expressed after treatment with a drug or compound
Resource: https://rummageo.com/

Up-regulated or higher (987):
FAM43A, ACSS2, USP9Y, HIF1A, ANXA4, NDRG1, PDHX, TCAF1, EPHA4, IL33, MRPL40, PGRMC2, CDYL2, TMEM132B, MBNL2, SH3D19, HEPHL1, EMC3, ANKRD29, KCND2, CCDC144A, ACSF2, ADAMTS19, B4GALT1, STOX1,
SLITRK5, HGSNAT, PARL, DTNA, CD6, ZNF697, ZFAND5, RIOK3, TNIK, PHB2, POSTN, CDPF1, PARP15, BMP2, CMKLR2, TNFSF13, PIK3C3, TNFRSF10D, SS18L2, TNFSF10, AXDND1, RMI2, IDH1, PPIF, AP2B1,
CLIC6, KRT7, KDELR3, PCDH18, LITAF, AKAP12, GSTT2B, SLC44A1, GTSF1, DNPEP, RNF10, ACKR4, RHCG, ENPP3, SRPRA, RECK, KDM5D, C1orf216, LDLR, NPIPA8, C8orf58, MOSPD2, LACTB, HOXA1, SLC35A4,
APOBEC3F, IL6R, PLAGL1, VSIG2, DAB2, IFITM1, PPIB, MAPRE3, DIPK1A, F2RL1, ZFY, B2M, ATP6V1G2, TLCD1, CASS4, PRRG1, TECTB, ZNF793, PNMA8A, PTGER3, ADAMTS1, FAM228A, ADAMTS5, ATP1A4, BHLHE40,
ALAS1, NNT, MAP1LC3B2, PPFIBP2, HOOK2, XPNPEP1, FAM117A, PCSK1, STAM, MLLT11, TANC2, P4HA1, RSPO4, VCP, EHD3, PEAR1, PTGR1, CDK2AP1, ATP5MC3, EGFL7, HLA-B, GOLT1A, PPM1D, RUNX3, PLPP1,
SLC38A7, TUB, TRIM22, SLC31A1, ZNFX1, RNF182, LPIN1, ATP2B1, TBC1D13, TXNRD1, MASP1, SNU13, HOXA3, PRPF19, WDR11, NMRK1, VDR, NYNRIN, H2BC11, GLDN, ZNF391, TMEM45A, DIO2, C6orf89, DHRS3,
PTPRK, PAPPA, RAB24, SEC31A, GPX3, HMOX1, BECN1, SOD2, CRLF1, SNX19, STXBP6, SLA2, PLA2R1, NOM1, MAF, POLDIP2, HIBADH, IL27RA, HABP4, CUL4B, UBAP2L, SDR42E1, PDZRN3, ANTXR1, DAPK1,
RNF20, PDXDC1, SAMD5, SERINC2, NOVA2, PTPRD, PAQR7, SLC35F2, HMGXB3, DNAJC15, PSG4, ERGIC3, CELF2, RNPEP, SERPINA1, PF4V1, PGAM4, MRI1, CHST6, BTG2, PPP1R3C, CCND2, TIGD2, NDUFS5, CSMD2,
RGS18, LSAMP, JAK1, FAM167A, SLC16A2, EPHX1, IL17RA, SERPINE2, HSPA5, ACAA2, IGF2, SERPINB2, PAPSS2, DNAJB9, LRRC4, FKBP1A, ITGA11, SPMIP6, AP1G1, XXYLT1, HILPDA, SRPX2, NLRP2, TMED9, DDB1,
LAMA4, FZD6, HSD11B1, CYB5R1, RARB, GLMN, STX6, SCPEP1, SCG2, TUFT1, AK3, CD63, AGTR1, EPAS1, HLA-C, PFKM, STATH, TYW2, TPI1, ARMC9, NRP2, OAT, UXS1, SCAF1, SNAI2,
SLC35E1, EPDR1, CRABP2, CC2D2A, HEBP1, SLC40A1, VDAC1, DIP2B, TRAPPC4, PEBP1, CFH, SULF1, GRAMD1B, OLFML1, ABCG1, NTNG2, TMEM9B, KDM5B, FTH1, CASP7, BRK1, TLR4, CTSS, ABCA8, HOXA9,
PRR5L, ZNF185, STOX2, MAOB, NIPAL3, PAMR1, CMBL, CARMIL1, TGFBI, PGAP4, SYTL3, APLP2, ATRAID, LRATD2, KIRREL3, SLC1A1, AHCYL1, DFFA, KITLG, IGFBP4, SAMM50, MPPE1, NFIL3, MBOAT2, ID2,
IFIH1, PRPS2, MILR1, TMEM200A, FKBP14, PDPK1, NIPSNAP3A, CITED2, HSDL2, PDE1A, RGCC, S100A4, PIP5K1A, CFB, IGFBP3, DDX24, ID4, IL13RA2, STARD7, COPA, NTSR1, TMEM167A, NCOA7, DPCD, ACD,
ANKRD33B, SLITRK4, ARHGAP9, LOXL3, ITGB5, UNG, SLPI, RIC1, TBCK, TNS3, PRL, PGM1, PCDHGA10, VAT1, JAM3, RAI14, STOML2, SMIM3, ALDH1A1, LY6K, MSI2, RPS26, ITSN1, SNAPC1, ASCC3,
IGBP1, LMAN2L, STAT1, PDE10A, INSL6, TM9SF2, MMP12, MPZ, MICU1, PEX5, KCTD4, TMTC2, HOXA6, CA12, ASAH1, MXRA7, EIF1AY, GABRA5, EFEMP1, CD200, DOCK8, SFXN1, MEIS2, VAMP8, PCYOX1L,
UFC1, MGAM, DOK4, ATP5F1B, GRB2, GSR, C14orf132, TPST1, PGF, MICB, SYCP2, NRP1, CLMP, CHORDC1, PDE5A, AKR1B1, ANKRD42, TMEM203, RUNX1T1, ALDH3A1, DOCK5, FBXW8, HEPH, SLC37A2, GBA1,
PTDSS1, H6PD, CHRFAM7A, MTUS2, WIPI1, ZNF346, CYBRD1, GALC, SHC3, GPC6, EIF3H, FMO3, ENTPD5, CEMIP, CASK, ARMCX3, APBB2, PCYOX1, CPXM2, KCNJ8, LAMC1, PCOLCE2, GYPE, DDX3Y, GRIA3,
RGS7BP, CARD6, RWDD2A, GABARAPL1, GOSR2, PM20D1, HS3ST2, CAPZB, TRMT9B, PCMTD1, GAPDH, DDX19A, CCBE1, CCDC152, GPAM, FUT9, COPZ2, CCDC93, ITGBL1, SUMF2, MGST1, CDCA7L, POLR1A, DESI2, ZNF287,
GSTK1, ARAP2, MRPL50, RPN2, UCP2, UBFD1, OSR2, AARSD1, ALDH1A3, ANXA8L1, NMNAT1, NCSTN, NBR1, CRACD, INPP4B, RDH10, ITPR1, RRP7A, ZP3, BICC1, ANKRD44, SLFN5, INAFM2, CLIP3, TOR3A,
FMNL1, SNX17, DKK3, COPG2, SLC16A5, LOX, PTPRB, DNAAF3, COL6A6, COX7A2L, ZNF229, MAGED1, RPLP0, GNL3L, DKK1, PRAF2, GXYLT2, CLCN4, SURF1, CYRIA, PRNP, HDLBP, RND3, BNIP3, CNTN3,
TMED3, PIK3R1, MCOLN2, ATP6V1G1, HEG1, QPCTL, HNMT, LIMK2, RNF121, SYBU, ARL5C, ITM2B, CCL2, COPB2, ANXA2, NBAS, AGMAT, GATA2, NMNAT2, CHST15, HEXA, GYG2, CTSL, KIF26B, SMIM43,
NKX3-2, MEIOC, AQP11, CCDC80, SATB1, ADD2, RPL39L, NFASC, CTNNB1, ATIC, UTY, SPARC, EIF3C, SLC22A3, BAIAP2L1, CD44, TTC17, TMEM154, CSTA, MFSD1, MYO1E, ADH5, SALL1, PTGS2, PITPNA,
S100B, TGM2, ATP6V1H, FKBP15, GPR150, XPNPEP3, NREP, MAOA, MRPL21, NPC1, ANXA5, PLOD2, AP2M1, VWA3A, SLC25A15, ZDHHC9, EEF2KMT, GLB1, BST2, HYDIN, FAM171A1, ZFAND2A, SEC13, PDPN, STXBP1,
NCR3LG1, ATP10D, HERPUD1, EEF1G, SPRYD4, ANKEF1, FBXO21, CDIP1, TCTA, ACSL5, CAPN5, TMEM237, CYB5D2, OLR1, NLGN4X, H2BC21, GRIK5, SCN2A, PNKD, EEF1A1, MFAP3L, EDNRB, GASK1B, SLC16A4, SLC16A6,
WSCD1, S100A11, RPL12, MEDAG, RSPO3, ALDOC, WARS2, RAB7A, GYS1, MICA, GPNMB, FMN2, IL6, ENO2, MKRN3, VAMP3, CCNE1, SNRPN, COL4A4, KAZALD1, CRACR2A, LAYN, AP3B2, COX17, TMSB4X,
UFSP2, GPX7, IGFN1, ATP6V1E1, GDF10, SARAF, ADPGK, NABP1, DAW1, KDELR1, MMAB, PTPRJ, PDE7B, CASP10, CPM, BLTP2, PDIA6, HDDC2, CDH2, CDK15, DNMBP, PLA2G12A, CLIP4, INKA2, F11R,
DNAJC6, ULBP1, BDH2, EPHA5, PCDHA11, COL11A1, TLCD2, IL7R, TAL2, RPS27L, TBX18, CYP1B1, RPL7A, FGF7, H2AC6, TENM3, GANAB, BACE1, PTRH2, DSC3, TRIM58, LAMA2, SPATA18, APEX1, TENM2,
CNGB1, POLR2G, BDNF, SLC30A1, PDPR, SAMD3, HMGCL, CDH6, ZNF727, CCL28, C5orf58, SH3BP4, COMP, HHIPL1, UNC119B, HOXA7, EIF3I, MRAS, PON2, DPP4, USP53, MANBA, MYO10, MCM6, TLE1,
MYOM2, VLDLR, KDELR2, CNGA3, SARDH, OAS3, PLEK2, POMZP3, ATP6V0D1, CPPED1, EMC7, PCDH10, RRAGA, GNG11, THADA, SESN3, VIM, ENDOD1, ATP6AP2, PRKCD, HYOU1, ADGRL2, PDIA5, PIGF, ARRDC4,
PRKCH, SUPT6H, PGRMC1, ZMAT4, LAMP2, PCDHGA2, ZNF528, CHI3L1, ABCF3, SLC22A15, PLPPR4, ENTPD4, SERPINF1, LTAP1, GRAMD2B, STAC, CNIH3, COMMD1, ATP6V0E1, HSD17B2, PSMB5, UCHL1, BLCAP, RNF41, DNAJB11,
CBX2, LIMA1, UQCRC2, ATP6V1A, PGM5, TNFRSF21, AHCYL2, SEC23B, TSPAN11, EXT1, CNPY2, FRAS1, HAX1, OAF, ADAR, GABARAP, NPC2, CLEC14A, RPS14, RBM24, NUDT2, RPS4Y1, ZIC1, TCTN3, TCIM,
ISLR, SLC1A5, LAMC2, MPV17, SLC16A14, PLPP5, H1-2, MAP6, FGF13, PRDX5, RNF17, SERTAD2, AK4, CDH19, NLGN4Y, TENT5A, ECM1, FRK, TIMP3, SEC24C, PROS1, GNS, GM2A, TMEM120B, TMEM42,
CYP2U1, SLC12A8, SLC6A17, ULBP2, FAM174B, SMIM31, TRO, PRR16, SYT12, UGT2B4, PTGES, GCLM, DACT1, CFAP210, LRRC18, TPMT, SLC35B2, ZNF660, MGST3, RPN1, GPAT2, VPS53, ZDHHC3, MPP2, KCNE1,
CHD7, HOXA10, GLRX, PLPP4, SLC14A1, MAP3K4, NEO1, CTSK, RETREG3, ARLN, RIMBP2, CD36, CERS6, APBB1IP, SLC2A14, CHRM2, CASP8, GPC4, WDCP, SHISA4, ERV3-1, NXN, SYTL4, TNFRSF10B, CPE,
RIMS2, MT1B, ICAM1, CCDC8, GNAS, ZDHHC11, BEX2, KCNC4, NT5C2, PCSK2, EYA2, AKR1C3, MTCH1, MEST, MAP3K9, PRPS1L1, KANSL2, FKBP9, GSTM1, PCDHGA4, FRRS1, PI16, PDCD6, TMEM192, ELL2,
MMP16, SLC35B1, RBMS1, RGS2, ITGB8, ATXN7L3B, GPR108, NOVA1, TACC1, MSRB2, PCDHGA11, GRK3, ABLIM1, EIF4G3, HM13, VASH2, MYCBP2, FLRT2, HOXA5, NPRL3, CTSA, EMP1, GGCX, DMKN, FLAD1,
STAT2, PRADC1, NIPSNAP1, CRTAP, CTSO, VPS39, ZNF681, ACTC1, CHGA, CYB561, SGCD, RNF24, SIPA1L1, CAMK1G, LRP6, ARHGEF28, SELENOP, GREM2, FZD4, CYB5A, DPPA4, PGK1, SLC44A2, TSPYL2, IPPK,
MFAP5, RHOBTB3, TPD52, ATOX1, RBM4, SLC39A8, MPZL1, EIF5AL1, ZFYVE9, FAM229B, KCTD1, TMEM208, GAS7, FAH, TFB1M, OSBP, NDN, TMEM59, HOMER2, GLCE, KIF1B, ATP7B, CDH11, TSPAN13, SCD,
KANSL3, EPM2AIP1, GADL1, IFI27L1, TPRG1L, DSEL, EVA1C, IFI44L, ARMCX2, CD83, YKT6, BDKRB2, PHYKPL, AP1S1, ABCA1, ARHGEF35, SRXN1, PGA5, SFRP1, PPME1, SLC5A2, TPBG, FTL, SURF4, CDH17,
ANO4, COL4A3, GPRC5B, DNAJC25, SKAP2, TBC1D4, AMY2B, CREG1, ATP5MC1, KCNK1, DNAJC3, GCNT1

Down-regulated or lower (708):
TACC2, GABBR2, PHF19, TBXAS1, ITGA1, AEBP2, ASXL1, MRPS6, MTCL2, KIF2C, HAUS8, NCAM1, GNB4, TDRD3, OFD1, TFCP2, GNB3, RBFOX2, BLK, PRG2, GSAP, RELN, MSRB3, GORAB, COLEC11,
ARL17B, SFMBT2, THNSL2, TRPC6, B3GLCT, KDSR, SEC14L3, EPB41L3, SPRY4, PDLIM1, POLE2, ADGRE5, S100A10, UHRF1, MSH3, SLITRK6, NYAP2, EDNRA, NCKAP5, FIBIN, KLHL5, IGF2BP3, TAL1, PTGER2, C1QTNF9,
DPF3, PAQR8, CCNF, NTHL1, SEPTIN6, APBA1, TRIM47, P2RX7, DBNDD2, EHD4, SLC20A2, CAMK2A, TM6SF1, PDZD2, TPM4, ADPRHL1, ST3GAL3, CCN5, DDX39A, CHRNB3, SOBP, TDRD1, KCNIP1, SPAG1, TSPAN32,
BCAS4, STK17B, GCLC, CNTN2, RANBP17, PTPRG, SMC1A, DEPDC1, DEK, KCNH8, TMEFF2, HNRNPM, CENPO, WEE1, SPATS2L, LMOD1, RBPMS, PHKB, GTF2H2, TRIM55, PBX3, ADARB1, PAWR, MAT2A, DDX11,
ESYT3, IL21R, KCNS3, TTF2, PMAIP1, DIAPH3, BUB1, LIFR, C6orf120, FST, UIMC1, ZBTB10, PTPRU, MAMLD1, KCNC1, SCN9A, AKT3, CCM2, KIF18B, SYT1, LRRIQ4, NBPF26, WNT3, ANK3, MYOCD,
SLC43A3, ITPRIP, MOGAT2, TSPAN33, SYCE1, CASC3, NUP50, SAMD9L, TNFSF15, TPST2, LCORL, NUDT21, BUB3, KNL1, B3GALT1, PITPNM3, TSPAN2, MUC7, TUBB, USP13, DOP1B, ELFN2, HNRNPDL, POMGNT2, MRFAP1,
YWHAH, BANP, SLC29A1, BBS2, EGR2, STS, GTSE1, UPP1, ARHGDIB, DHFR, BIRC5, TBX20, TRPM6, NHSL1, APCDD1, ERFL, RELL2, ASPM, CTSZ, CITED4, ACTG2, ATE1, MSANTD1, AGA, AFTPH,
SLC24A3, QRICH2, MYBL2, SORL1, DYNLT2, PLAU, CENPV, ICA1L, NSD2, HAUS3, FAM111A, FAM86B1, BCL11B, NEFH, RBFA, SYNGAP1, MLPH, LHFPL2, ANKLE2, CADPS, RASIP1, HNRNPH1, NASP, FGF10, SLC5A3,
KAT2B, KCNU1, FGF1, DBF4B, TMEM54, UNK, CAPN2, F2RL2, CCDC18, TROAP, CORO7-PAM16, TMEM176B, PDGFRA, KCNH3, PLK2, ETS2, TSLP, GSTM3, SCML2, NPIPB5, SNCAIP, NEFM, USP36, PRPF38B, MGARP,
BMP4, MIS12, MATN3, FAM169A, C15orf62, SLC25A21, KAZN, NTN1, IQGAP3, IGF2BP1, ALDH1B1, USP6NL, RANBP1, ZBTB38, ZNF266, ANKUB1, SKA1, CADM1, DAZAP1, DOCK9, NCAPG2, ANKRD10, ARHGAP22, BUB1B, NAP1L4,
RAB8A, PSIP1, KLHL25, TBC1D8, GALNT3, CENPT, MINAR2, GUSB, ICMT, SYTL2, DEMA1, MYH11, GMNN, CDKL5, CTPS1, CAV1, CDK11A, ALS2CL, METTL27, RASSF3, SSC5D, PHLDA1, TIMM10, C4B_2, RNF26,
GJD3, PNPLA4, CRISPLD2, CPNE2, PDLIM3, SAFB, WDR17, RITA1, COL4A6, BRCA2, ILK, CCDC150, EREG, SUSD5, SGMS2, TNFRSF11A, FBXO4, RFX8, CEP55, CD9, MLKL, RASA3, SORT1, WRAP73, FAR2,
FARP1, SNX16, CDC42EP3, AK5, ZFX, H4C15, ENTPD6, GLCCI1, GPR20, CLDN1, HSD17B11, TARS3, NETO2, RPL9, CEP72, NEDD9, LDLR, ANP32D, ARHGAP42, WDFY1, RGS17, GJA3, PAX6, NDUFV3, KCNA3,
CDKN2C, SCARA3, PIM3, SLC9D1, WDR91, PPP1R13B, NTN4, UBE2S, KIAA0408, WSB1, TSC22D1, MAP3K20, FOXP1, GPR15, PPP1R12B, PRDM8, CKAP2L, PAPSS1, KLF13, TWIST1, KIF22, DDX5, AEN, TRMU, C12orf75,
TRPA1, RAP2B, KPRP, DSG2, ASAP2, ZNF655, EIF2S3B, XRRA1, SLC25A5, G0S2, TOMM34, TICRR, ST6GALNAC3, SCN3A, MAST2, FUS, CARD16, SRSF2, ZNF718, FANCA, CREBZF, CLIC1, SYNJ2, H3-3B, ZNF80,
FMNL3, APOF, NRIP3, FITM1, CCDC194, CCL27, GBP2, VAT1L, TUBA1B, PLXNA4, SHTN1, DNMT1, SLK, MEF2A, ZFP1, RUNX1, TMEM62, PKN3, NBPF1, TMED8, SPESP1, NIBAN1, TMEM65, SAE1, GATA4,
KLF6, FRMD4A, SMAGP, SPINK8, NES, FLII, VAMP2, XG, OTULIN, PRSS12, JCAD, PRSS53, ENC1, UBASH3B, NDE1, ALPL, FOXF2, DPYSL3, CHRDL1, TUBGCP3, CCDC85C, DIS3L, PER3, BRIP1, INCENP,
TACC3, USP44, SEPHS1, IGFBP7, EBF4, OXTR, MAD2L1, PLK1, WNT5A, CDH13, MB21D2, LRRC8C, XRCC2, SPSB1, APLF, CNTROB, TEF, CTNNA2, PTGS1, FCHSD2, BMP5, SYNPO2, KHDRBS3, TRIM65, ARHGEF10,
PPY, C2orf69, RGS10, CLDN11, HMGB1, BRINP3, FGF5, LMNB2, BTG3, CXADR, SGO1, RNF150, SLC7A14, PLN, TAGLN2, SLF2, TSPAN12, TMEM185B, NPAS2, INSIG1, NAV2, RGPD4, CFAP251, FBXO5, PTN,
MYEF2, SPECC1, DGUOK, HAPLN1, CLU, ANKRD2, DTX3L, ERAP2, DCPS, SYNM, SRGN, RBP7, SENP7, JPT2, STX16, DDI2, LIAT1, TCEA3, CASP1, FOXK2, ESPL1, TBX4, TC2N, RNASEH2A, PSMC3IP,
SECTM1, PUDP, CEP78, GALNT9, ZFYVE21, JAM2, DDX51, KIFC1, BHMT2, CNTRL, DCST2, SCN4B, LONP1, SLIT2, INHBA, MICAL2, CD4, SRGAP2B, CAMK4, HMGA2, JPH2, C6orf47, SH3RF2, ZNF688, GUCA1ANB-GUCA1A,
HMGB2, ARHGAP25, TBX3, CDYL, LRRC15, ARPIN-AP3S2, FAM180A, AREG, ASRGL1, DEPDC1B, PCDH7, CAMK2N1, CREB3L2, MGLL, ENO1, NCF2, ANXA3, PARP4, H2BC9, AP3M2, FOXQ1, NRM, SNX9, HOXB7, DR1,
CENPK, DLL4, CPSF6, ADGRL4, ARHGAP28, GOLIM4, CLK3, DHDDS, ENPP1, CHRAC1, SEMA3E, PRUNE2, KNTC1, ADGRG6, ESCO2, PAX9, POGLUT3, C2CD2, CCDC3, KRI1, SLC7A2, RBPMS2, MCUR1, KCNMA1, TMEM217,
WWTR1, XAF1, CAV2, GNAZ, KMT5A, DCLK2, NEURL1B, CDCA5, AFDN, TMPO, GSTT1, RAPGEF3, LRRFIP1, IL7, FOXL1, PER2, AP1S2, F2R, HAGH, VPS13A, TIMELESS, PLP2, COLEC10, MPP4, WNT10A,
NCAPH, FLRT3, WWP2, IL12A, NID1, HEXIM1, TRIP13, SLC25A23, ANXA11, C4orf17, SIX1, VANGL1, INPP5E, ANLN, EGFLAM, KIAA1549L, PROC, CSGALNACT1, NBPF8, WDR62, PLK4, DDX59, MCAM, GPCPD1, ZNF608,
AURKB, ELOVL2, PIMREG, E2F7, WIPF1, MARVELD2, WWC3, GLIPR1, SCAMP5, ITGA3, ANKRD44, SLC1A4, TBC1D3D, SUN1, CEP85, SDC2, SIVA1, IL31RA, LRRN1, PLAT, SH3BP5L, TUBB4B, EVA1A, SMOC1, ACVR2B,
H3C7, KLF11, LONRF1, IGHMBP2, SIPA1L2, KIF23, MEAF6, NUDT13, IFT122, CASP4, CMTM3, MUS81, MZT1, MEX3B, NEIL3, DDB2, SMIM19, AGTRAP, GRPR, PTTG1IP, STK32B, SVIL, SAMD12, TEK, RGS9BP,
EML1, KIF5A, GRIA4, RAP1GAP2, MCM4, SHPK, ZNF518B, G6PC1, LBR, HIPK2, CLDND1, FOXE1, MPP3, MFSD6, DENND3, ZNF736, EIF4E3, ARSI, TNFRSF19, EED, SACS, SEMA5A, CEP135, SPSB2, SAMD4A,
PPP6R3, CTBP2, SS18L1, ATP8B3, RAB3IL1, CDCA4, PRC1, CENPM
